Organism: Homo sapiens
Source: Enrichr library LINCS L1000 Chem Pert Consensus Sigs
Set type: genes differentially expressed after treatment with a drug or compound
Resource: https://maayanlab.cloud/sigcom-lincs/#/Download

Up-regulated or higher (243):
ADH1C, ADRB2, AFP, AGT, AHCY, AHNAK2, AK4, AKR1B10, ALDOA, ANP32E, ANPEP, AOC1, APOM, AQP3, AREG, ARL6IP1, AZIN1, BBOX1, BRCA1, BTG3, CAMK2N1, CAPN3, CAPNS1, CAPRIN2, CCNF,
CDC20, CDC25B, CDCA4, CDH1, CDH2, CENPF, CGGBP1, CHEK2, CHL1, CNIH3, COCH, COG7, COL6A1, COL6A3, COL9A3, CPE, CPNE1, CRABP1, CSRP1, CX3CL1, CXCL12, CXCL14, CYBRD1, DAXX, DAZAP2,
DDIT4, DHRS11, DIAPH2, DLK1, DMAC2L, DNAJB1, EDNRB, EIF2S3, EIF4B, EIF4EBP1, EIF5A, ELOVL2, ENO2, ERGIC3, ERLIN2, ESD, FABP1, FBXL12, FBXO11, FGF13, FMO1, FMO2, FN1, FOSB, FOXG1,
GALNT6, GNAS, GNG5, GOLT1B, GPI, GPM6B, GREB1, GSTT1, HEY1, HLTF, HMGA1, HMGA2, HNRNPU, HSPA1A, HSPA6, HSPA8, HSPD1, HSPH1, ID1, ID4, IFRD2, IGF2BP2, IGFBP5, IMPDH2, ITGA6,
ITGAE, ITM2C, ITPKB, KAT6B, KCNN2, KIF14, KLF4, KRT1, KRT14, KRT16, KRT5, KRT6A, KRT6B, LAGE3, LAMA3, LDB2, LIG1, LRRC17, LYST, MAFB, MAOB, MAP4K4, MAST4, MAT2A, MATN2,
MCM4, MCM5, MEF2C, MEIS1, MIA, MICAL1, MMP1, MOK, MORF4L2, MRPS16, MSN, MT1E, MT1F, MT1G, MT1H, MT1HL1, MT1X, MT2A, MUC5AC, MYH10, NAB1, NAV2, NES, NETO2, NGRN,
NID1, NPIPA1, NPY1R, NREP, OGN, OXA1L, PAK1, PCK1, PDZRN3, PELI2, PER2, PFN2, PI3, PIK3CD, PLAT, PLEKHA5, PLEKHB1, PLK1, PLP1, POLG2, POU2AF1, PPIF, PRDX6, PRNP, PTPRZ1,
PTTG1, PUF60, RALB, RBBP4, RCOR3, RNASEH2A, RNF167, RPL29, RPS5, RRP12, S100A7, S100B, SALL1, SATB2, SELENOP, SERPINA1, SERPINA3, SERPINB2, SERPINB3, SERPINB4, SERPINI1, SFRP1, SI, SIRT3, SLC22A4,
SLC2A1, SLC39A4, SLC6A14, SORBS1, SPARC, SPATS2L, SPINK5, SPP1, SRPX, SRSF1, SSBP2, SST, STAT3, STC1, STEAP1, STOM, SULT1A1, TDP1, TFDP1, THBD, TMEM131L, TMEM164, TNC, TNFRSF21, TOP1,
TPX2, TSPAN7, TUBA1A, TUBB, TUBB2A, TUBB2B, TUBB3, TUBB4B, TYRP1, UBE2C, UGT2A3, UGT2B17, USP11, WEE1, XPO7, YWHAZ, ZG16, ZNF706

Down-regulated or lower (247):
ABCG1, ACSL1, ACTC1, ADAM9, ALDH1A1, ALOX15B, AMIGO2, ANXA3, ANXA4, APMAP, APOC1, APOD, ARHGAP29, ARHGDIB, ARNT2, AZGP1, BCAM, BCAT2, BMP4, BRD2, C1QA, C1QB, C3AR1, CASP10, CAV2,
CCL19, CCN1, CCND1, CCND2, CCR2, CD163, CD40, CD46, CEACAM6, CEBPA, CEMIP, CFD, CFH, CHAC1, CIAO3, CILP, CLDN4, CLGN, COL4A3, COMP, COPS4, COX7A1, CRIM1, CSF2RB, CST6,
CXCL10, CXCL11, CXCL9, CYBB, CYP1B1, DAB2, DCPH1, DDAH1, DEGS1, DEPTOR, DES, DMXL2, DOCK9, DRAM1, DSE, DUSP5, EFR3A, ELK3, EMP3, EPB41L3, EPHA3, EXPH5, EXT1, FABP6, FASN,
FBN1, FBXL5, FBXO28, FILIP1L, FLNC, FPGS, FPR1, FPR3, FTH1, FUCA1, FUT1, FYB1, GALNT11, GALNT7, GATA6, GIMAP4, GNA15, GRHL2, GZMH, HMOX1, HOPX, HOXB6, HS3ST1, HSPB7, HSPB8,
IFT57, IL18, IL1R2, IL32, IRF6, ITGAM, ITGBL1, ITK, KCND3, KCNK3, KCTD12, KMO, KRT19, LAMB1, LBH, LBP, LGR5, LIMCH1, LIMS1, LY6E, MAP7, MARCO, ME1, MERTK, MEST,
MET, MFAP5, MGAT2, MITF, MLLT3, MMP2, MMP7, MRFAP1L1, MRPL13, MRPL9, MTCL1, MXRA5, MYBPC2, MYO6, MYRF, NAT1, NDNF, NFATC3, NFE2L3, NFKB2, NIPSNAP2, NIT1, NLRP2, NMT2, NNMT,
NPL, NPR3, NUAK1, NUDT9, NUPR1, NXN, OLR1, PAGE4, PDLIM3, PENK, PERP, PGRMC2, PHACTR2, PIEZO1, PIP, PLA2G2A, PLA2G7, PLAAT3, PLPPR1, PLXNB2, PMM2, PNKP, PRKAR2B, PRKCH, PSG5,
PSMA2, PTGIS, PTP4A3, PTPN13, RAB8A, RAMP1, RARRES2, RBM47, RCAN2, RHOBTB3, RND3, RNF115, RNF19B, RTN2, RWDD1, S100A8, SAMSN1, SCARB2, SCGB1D2, SERPING1, SGCB, SLAMF7, SLC12A2, SLC1A1, SLC31A2,
SLC38A1, SLC39A8, SLCO1B3, SNAP25, SOCS1, SORBS2, SPOCK1, SPON2, SRD5A1, SSX1, STAT4, STK39, SUB1, SYNGR2, TARP, TBC1D9, TENT4A, TFEC, TGFB1, TGM2, TIMM17A, TIMM9, TIMP1, TIPARP, TLR4,
TMEM123, TMEM87A, TPM1, TPSAB1, TPSB2, TREM2, TSPAN12, TSPAN13, TSPYL5, TWF1, TXNIP, TXNRD1, UPK3B, VASP, VSIG4, VTCN1, WASF1, WSB1, WWC2, ZBTB20, ZFPM2, ZNF586

Set: MBX-2982
